Organism: Homo sapiens
Source: DSigDB
Evidence: expression signature from Connectivity Map microarrays

Down in HL60 cells (1):
- HIRA (histone cell cycle regulator)

Up in HL60 cells (15):
- COPA (coat protein complex I subunit alpha)
- CLIC4 (CLIC family member 4)
- TMED2 (transmembrane p24 trafficking protein 2)
- CASP2 (caspase 2)
- CCNE2 (cyclin E2)
- PRKAR1A (protein kinase cAMP-dependent type I regulatory subunit alpha)
- CD46 (CD46 molecule)
- GNA13 (G protein subunit alpha 13)
- ATP13A3 (ATPase 13A3)
- NXT2 (nuclear transport factor 2 like export factor 2)
- CCNG2 (cyclin G2)
- UBXN4 (UBX domain protein 4)
- VAMP3 (vesicle associated membrane protein 3)
- EXOC5 (exocyst complex component 5)
- DDX3X (DEAD-box helicase 3 X-linked)

Up in MCF7 cells (1):
- IFIT1 (interferon induced protein with tetratricopeptide repeats 1)

Down in PC3 cells (1):
- YWHAE (tyrosine 3-monooxygenase/tryptophan 5-monooxygenase activation protein epsilon)

Up in PC3 cells (2):
EEF1D ENO1

Compound: bisoprolol
